# azlocillin-3468

Organism: Homo sapiens
Source: Harmonizome dataset CMAP Signatures of Differentially Expressed Genes for Small Molecules
Set type: small molecule perturbation
Association: gene-small molecule associations by differential expression of gene following small molecule perturbation
Measurement: gene expression by microarray

Increased expression (98):
A4GNT, AKAP8L, ALDH5A1, AMT, AP1S1, APOLD1, ARHGDIG, ARHGEF10, ARHGEF4, ARL4C, ARR3, BAX, C19orf73, C1QTNF3, CCDC186, CD82, CDC42, CDH8, CEP152, CEP250, CLCF1, COL5A1, COL7A1, COQ8B, CRHR2,
CTSF, CUZD1, DMXL2, DOK4, E2F4, EMSY, ENTPD4, EPN2, EPS8L1, ETAA1, FAM184A, FHL1, FLCN, FUT4, GK3, GNAZ, GNE, GPATCH2L, GYG2, H4C1, HFE, HLA-DPA1, HMOX1, ISG20L2, KLHL35,
KLRD1, KRABD4, LTBP2, MAP3K6, MYOF, PAX5, PCDHB13, PCSK6, PHF20, PIP5K1A, POFUT1, PPP3R1, PSMB2, PTPN21, RAB3IL1, RANBP3, RASAL2, RELB, RER1, RFXAP, RRAGD, SLC1A4, SLC20A2, SLC24A3, SLC44A1,
SMARCD3, SOX12, SOX9, SP100, SPINK5, SPRY1, ST3GAL2, STK38L, STON1, TFAP4, TFE3, TMEM209, TMEM242, TMT1A, TRIM21, TRPV6, VPS53, WDR55, WFDC2, WNK1, YY1, ZFP36L2, ZZEF1

Decreased expression (99):
ABHD4, ACTL8, ADM, AGPAT3, ALS2CL, ANXA2P3, APBB3, ARMC6, ATAD5, BAG4, BCAS1, BICRA, CAMKMT, CAPG, CASP3, CBR3, CCDC69, CDK20, CEP170B, CHML, CISH, CNGB3, CORT, CPTP, DGKE,
FAM131A, FAM50B, FBRS, GABPA, GCNT2, GNA14, GTF3C5, GTPBP2, H3C2, HERC6, HTRA1, IDI2-AS1, IMPDH1, INCENP, KCNK12, KCNMB3, KIF13B, LMCD1, LMNB2, LPAR4, LY6D, MAGI1, MAP3K1, MAP3K20, MBTD1,
MCOLN1, METTL25B, MICALL2, MIIP, MRM1, MRPL52, MTHFSD, MVD, NBEAL2, NCSTN, NDE1, NPFFR1, NT5E, PARD6A, PCSK7, PDE8B, PHC1, PLA2G3, PLCB3, POLH, PPT2, PRICKLE3, PRR14L, PTPRU, RAB3D,
RAPGEFL1, RNF170, RPH3AL, SERPINF1, SLC12A8, SLC22A14, SLC46A3, SLC9A1, SRD5A3, ST3GAL5, SUSD4, TAGLN, TCTN2, TLN1, TMEM62, TOP6BL, TRIM66, TUBG2, USP27X, ZC3H3, ZNF532, ZNF668, ZNF747, ZSCAN26
